# CPC014 HT29 6H-wortmannin-10.0

Organism: Homo sapiens
Source: Enrichr library LINCS L1000 Chem Pert
Set type: genes differentially expressed after treatment with a drug or compound
Resource: https://clue.io/

Up-regulated or higher (59):
HIGD2A, IFNGR1, PKP3, MRPL12, CH25H, ATP2C1, CRH, FRS2, CYP1A2, CASKIN2, ALDH1L1, CDHR1, CBLL1, CASC3, IDUA, ANK1, APOOL, BNC2, BCL7C, DPT, EI24, CCND2, HIGD1B, APOE, SPAG7,
DENR, CD6, PTPN13, NTRK2, CSNK1A1, CLEC4A, PRAMEF11, ACOX1, ERLIN1, NPAS1, ADA, ULK2, DUSP7, CAPN10, HSPG2, CCDC92, APIP, GNAI2, EBP, ATP6V0A1, CCNA2, CALY, DST, HK1, PROS1,
AGK, NPHP4, CACNG5, BIRC2, BMAL1, ETV2, CRYZ, DUSP22, CGREF1

Down-regulated or lower (38):
- EDA (ectodysplasin A)
- LPGAT1 (lysophosphatidylglycerol acyltransferase 1)
- FHL1 (four and a half LIM domains 1)
- COBLL1 (cordon-bleu WH2 repeat protein like 1)
- H4C4 (H4 clustered histone 4)
- TNIP1 (TNFAIP3 interacting protein 1)
- CTTN (cortactin)
- GABRE (gamma-aminobutyric acid type A receptor subunit epsilon)
- CCN2 (cellular communication network factor 2)
- COLGALT2 (collagen beta(1-O)galactosyltransferase 2)
- PRPF18 (pre-mRNA processing factor 18)
- TMEM242 (transmembrane protein 242)
- EED (embryonic ectoderm development)
- ARHGAP29 (Rho GTPase activating protein 29)
- HS3ST1 (heparan sulfate-glucosamine 3-sulfotransferase 1)
- IGFBP2 (insulin like growth factor binding protein 2)
- INPP1 (inositol polyphosphate-1-phosphatase)
- SH3BP5 (SH3 domain binding protein 5)
- AGFG2 (ArfGAP with FG repeats 2)
- PSMG1 (proteasome assembly chaperone 1)
- RXYLT1 (ribitol xylosyltransferase 1)
- EXTL3 (exostosin like glycosyltransferase 3)
- SESN1 (sestrin 1)
- NCK2 (NCK adaptor protein 2)
- TCERG1 (transcription elongation regulator 1)
- DPP6 (dipeptidyl peptidase like 6)
- IGFBP1 (insulin like growth factor binding protein 1)
- DDIT4 (DNA damage inducible transcript 4)
- CHMP6 (charged multivesicular body protein 6)
- GRN (granulin precursor)
- CDK13 (cyclin dependent kinase 13)
- CABIN1 (calcineurin binding protein 1)
- HLA-DRA (major histocompatibility complex, class II, DR alpha)
- GFRA2 (GDNF family receptor alpha 2)
- CACNA1I (calcium voltage-gated channel subunit alpha1 I)
- CEP290 (centrosomal protein 290)
- PPP2R5D (protein phosphatase 2 regulatory subunit B'delta)
- MRPL19 (mitochondrial ribosomal protein L19)
